PTK7 knockdown 96h MCF7
Homo sapiens, Enrichr library L1000 Kinase and GPCR Perturbations

Set type: genes differentially expressed after knockdown, knockout, mutation or overexpression of the named gene
Resource: https://clue.io/

Up-regulated or higher (300):
ACACB ADIPOQ ADIPOR1 ADORA1 ALG13 AMPD3 ANGPTL7 ANXA2P2 APOO APPL2 ARHGEF38 ARPIN ASH1L AVPR1B B9D2 BAG2 BIN3-IT1 BMP6 BPI BRD8 BTNL3 C1orf116 C1R C4BPA CABP2
CACNA1G CADM4 CANT1 CARD10 CBARP CBR1 CCAR2 CCDC70 CCDC85B CCDC90B CCL25 CCNA1 CD84 CDH20 CDKN1A CEACAM8 CEP164 CGREF1 CHD1L CHST3 CIRSR CLDN14 CLDN18 CLEC3B CMA1
CNTFR COL11A2 COQ8A CPS1-IT1 CPT1A CRYZ CSH2 CSRP1 CTAG2 CTDSP2 CYCS CYP20A1 CYTIP DDX10 DDX49 DGUOK DNAAF2 DNAJA2 DTX2 DUX4L8 EAPP EEF1A1 EFNB1 EIF2B5 EIF3I
ELAC1 EPB41L4A-DT FAM186A FBLN2 FETUB FGF21 FGF8 FKBP14 FMO3 FNDC4 FOXD2 FOXD3 G3BP1 GABPA GALR2 GFRA2 GGCX GGTLC2 GHRHR GOLGA6A GOT1 GPATCH8 GPR85 GRIK5 GRK1
GSPT1 GUCA1B H2AC18 H4C7 HAP1 HCG9 HCRTR1 HDLBP HES2 HFE HGH1 HIGD1A HMOX2 HOXA5 HOXB9 HOXD9 HPR HR44 HRC HSD17B10 HTR1A IFT74 IGF2-AS IGLL1 IL11RA
IRGC ISCA1 ISG20L2 ITIH4 KCNQ1DN KCNQ4 KLC2 KRT17 KRT19P2 LGI2 LHX5 LOC100130741 LOC100131532 LOC100506168 LOC440792 LOC647070 LRRC41 LTBP3 MACF1 MAFK MAP7D1 MARCHF2 MARF1 MASP2 MAU2
MBL2 MCOLN1 ME2 MED16 MEF2D MERTK MGC12488 MIA MICALL2 MOSPD2 MRNIP MRPL28 MRPL44 MRTFA MT4 MTG1 MVB12B NAGLU NAPG NKX2-1 NOS1 NOTCH3 NPEPL1 NRXN1 OGDHL
OPN1SW OR2F1 OSBPL9 OXA1L P2RX3 P2RX6 PABPC1 PACSIN3 PADI2 PC PCDHGA11 PDE1C PDLIM4 PGK2 PHF21A PIP4K2C PIP5K1B PLA2G1B PLCB3 PLEKHJ1 PPY2P PRDM5 PRKCZ PRORP PRUNE1
PSMB4 PSMC4 PTPRH RAB22A RAI1 RARB RBM28 RBMXL2 RBP3 RBP4 RFX1 RPL13 RPL23 RPL3 RPL7 RPLP0 RPS10 RPS15 RPS18 RPS21 RPS2P45 RPS3A RPS6 RREB1 RTCA
RXRG RXYLT1 SARDH SCIN SEPTIN6 SERPINH1 SETD5 SIGLEC9 SIK1 SKIC2 SLC18A3 SLC25A17 SLC25A38 SLC26A1 SLC38A12 SLC39A6 SLC50A1 SLC6A11 SLC6A7 SMAD4 SMIM14 SMR3A SNIP1 SNX2 SPP1
SRC SSTR5 SSX7 STK38 SUSD5 SUSD6 SVIL TAAR2 TAF7L TEX11 THAP3 THRA THRB TIAM2 TLE6 TNFRSF11A TNIP3 TNXB TOMM22 TONSL TPPP TRAV8-3 TSC22D4 TSHZ2 UAP1
UBC UPF1 USP29 UTP14A VAMP4 VARS1 VEZT VNN3P VPREB1 VPS11 VPS4B WDR44 XCR1 XPNPEP3 XYLB YIPF2 ZBTB7B ZC3H7B ZMAT5 ZNF207 ZNF224 ZNF276 ZNF335 ZNF35 ZNF451

Down-regulated or lower (300):
ABO, ACAT2, ADGRA2, ADRA1A, ADRA2C, AGFG1, AHNAK2, AIPL1, ALDOAP2, AMT, ANKRD34C, ANKRD53, AOX1, AP1S1, AP4M1, APEX2, AQP9, ARAF, ARHGEF26, ARMCX2, ASH2L, ATG9A, B3GNT3, BEGAIN, BMP15,
BMP2K, C13ORF41, CAMK1G, CARS1, CCDC87, CCNB1IP1, CDH8, CDKL1, CDT1, CDX4, CELA3A, CELA3B, CENPB, CENPF, CENPI, CEP43, CEP72, CER1, CHMP4A, CISD1, CNOT2, CNTN1, CNTNAP3B, COPS3, CPNE6,
CRISP1, CRTC1, CRYBB2P1, CRYBB3, CTNNAL1, CUL3, CXADR, CYP2B7P, DACH1, DAZAP2, DCLK2, DDX11, DIAPH2-AS1, DLGAP2, DNM1, DRG1, DYRK1A, EFS, EIF4G1, ELF4, EPOR, EXO1, F10, F2RL3, FANCG,
FBXO21, FEM1B, FEN1, FGF2, FGF5, FHL3, FLJ11710, FOXM1, FSHB, G6PC2, GABRA3, GABRA4, GABRA5, GAD2, GAS8-AS1, GDF3, GINS1, GMEB1, GP6, GPKOW, GPR135, GPR75, GRIN2B, GRM7, GUCY2F,
H2BC12, H2BC12L, H4C6, HACD3, HDGFL3, HNRNPUL2, HTATSF1, HTR3B, HYDIN, IFNA10, IFNA14, IFNA4, IFNA7, IFT46, IGSF9B, INPP5E, JUND, KCNA3, KCNH1, KCNJ9, KIF22, KIFC1, KIR3DS1, KL, KLF11,
KMT2D, KPNA2, KPNA3, KPNA5, KRAS, KRT35, KRT8P12, KRTAP2-4, KRTAP4-7, L1CAM, LBR, LCMT2, LGALS13, LINC00574, LOC100131510, LOC441601, LOC79999, LRRC40, LRRC75B, LRRFIP2, LRRTM2, MAGEB3, MAGEC2, MAGOH2P, MAGT1,
MAML3, MAN1A1, MAP4K2, MAP4K5, MAPK1IP1L, MCM3AP, MCM4, MED24, MEG3, MGAT4B, MKS1, MPHOSPH9, MPP3, MRE11, MRPL58, MS4A5, MTERF4, MTMR8, MUC16, MYO3A, MYRF, NAA11, NBN, NCOR1, NDC80,
NDST3, NECTIN3, NEUROD4, NFKBIE, NIN, NOP14-AS1, NSUN7, NT5M, NUFIP1, NUP85, NXPH3, OR10H3, OR11A1, OR12D3, OR1A1, OR5I1, ORC5, OSBP2, OXT, P2RY4, PDE9A, PGM5, PGRMC1, PHLPP1, PHOX2B,
PLEK, PLEKHA8P1, PLEKHG3, PLK4, PLSCR1, PNLIP, POM121L2, PPIL2, PPP1R16B, PPP2R5E, PRKACG, PRLR, PRPH, PRSS1, PSMC3, PSME3IP1, PTPN1, PTPN3, PVT1, RAC1, RAD54B, REG1CP, RFX3, RHOBTB2, RNF17,
RNF41, RPA2, RPIA, RPS6KA6, SAYSD1, SCLY, SCN2A, SEMA3C, SETD4, SGCB, SHMT2, SHPK, SIRPG, SLC10A3, SLC13A1, SLC19A4P, SLC22A11, SLC22A2, SLC25A40, SLC34A1, SLC38A1, SLC39A9, SLC5A12, SMIM2, SOCS3,
SOCS7, SOS2, SPACA1, SRD5A1, SRP9, SRR, ST8SIA2, ST8SIA3, STAT5B, STK16, SUPT20H, TBC1D17, TBR1, TCP10L3, TCP11, TECTA, TEX14, TIMM9, TIPRL, TLK2, TMED1, TMED10, TMEM109, TMLHE, TMSB15A,
TOGARAM1, TOR4A, TRAF2, TRAK2, TRMT13, TTBK2, TTLL7, TTTY14, ULK4, USP39, UTP3, UTY, VIPR1, WDR4, XRCC1, YWHAH, YY2, ZBTB14, ZIC4, ZMYM4, ZNF324, ZNF41, ZNF780B, ZNF839, ZSWIM1
